# BRD-K78777980

Organism: Homo sapiens
Source: Harmonizome dataset LINCS L1000 CMAP Chemical Perturbation Consensus Signatures
Set type: small molecule perturbation
Association: gene-small molecule associations by differential expression of gene following small molecule perturbation
Measurement: gene expression by L1000 assay

Increased expression (1):
- EPHB2 (EPH receptor B2)

Decreased expression (1):
GAPDH
